Organism: Homo sapiens
Source: Enrichr library HDSigDB Human 2021
Set type: gene signatures collected for Huntington's disease research
Resource: https://www.hdinhd.org/

Genes (92):
ABCC6, FAM90A27P, RTN4RL1, CDK18, NAAA, GGACT, CA8, IL4R, PKIB, PMS2, JAKMIP2, CCND1, FAM90A14, STON1, GNAS, LHPP, MYOM2, PLAUR, RNF212, SLC25A23, MRC2, ZCCHC7, SLC27A2, FAM90A18, KLK11,
SERPINE2, ELAPOR2, IMPDH1, STON1-GTF2A1L, FILIP1, TRIM58, AJAP1, CD52, TFDP1, SLC39A8, FAM90A12, FAM90A5, MEG3, DIO3, MINK1, PITX1, ZNF667, THSD7B, SNX24, CCDC192, SDR39U1, CAPN13, FAM90A8, CSRNP3, TSHZ3,
FAM90A15, FAM90A20, KRTAP3-3, RCAN2, FAM90A2P, ADAM19, MORN3, FAM90A17, RAP1GAP2, FAM90A1, CASQ1, METTL27, UBD, UBE2QL1, MGAT4C, CSPG5, RWDD2B, FAM90A22, FAM90A24, RNF112, FAM90A9, CGREF1, FAM90A13, HBA2, HBA1,
TMEM163, SDC3, LRRC14, FAM90A23, FAM90A10, FAM90A16, MEG8, TFDP3, LSMEM1, HAND1, PIMREG, FAM90A26, BMP2, FAM90A7, DUSP26, CDX2, FAM90A19

Gene set: Differentially Expressed Genes In SCA6 iPSCs Vs Control iPSCs GSE85347
Study: GSE85347
